# SC-58125-254

Organism: Homo sapiens
Source: Harmonizome dataset CMAP Signatures of Differentially Expressed Genes for Small Molecules
Set type: small molecule perturbation
Association: gene-small molecule associations by differential expression of gene following small molecule perturbation
Measurement: gene expression by microarray

Increased expression (99):
CLTA, H2AC4, MINK1, PCYT1B, RNF41, TRMT2A, ALPK1, CCHCR1, SGSH, ATN1, TRIM38, FOLR2, PAX5, BMAL1, ABCB9, PMEL, SST, ZHX3, TFCP2, FAM107A, TICAM1, UBE2O, UTY, CST7, ABHD2,
C6orf15, HOXD13, MED16, RAB3A, CCN3, FKBP8, FEZ1, RGS14, SAG, CCDC28B, NUDT2, MAPK8, HOXB2, PPP1R10, PKD1, CLDN15, ING4, CASP10, RAPGEF3, MMP14, ULBP2, FUT2, CHAT, TSPAN32, GNB1L,
DYNC1LI2, FOXRED2, PRKG1, AZGP1, SCUBE3, WNT10B, LTK, FERMT1, TTR, CUBN, GAS2L1, CDK10, SLC30A5, GAL3ST4, ELOB, MICALL1, AGFG2, NUP214, PPIL2, TMEM140, PDXK, ABCC3, ACADS, PLAAT2, CHRD,
GRM8, TXNL4A, RASA3, HOXA11, SCAND2P, RIPOR1, GPR135, NYNRIN, TMEM70, NPHP4, GVINP1, DOK4, NFKBIL1, CROCCP3, WIPF1, PLAC4, TRAPPC12, NAB2, MINDY3, ANXA10, ACAN, LMF2, PCBP3, LIAS

Decreased expression (98):
RAPGEFL1, FHL3, ART3, GABRP, CYP26A1, FAM110D, FARP2, PRDM14, PISD, PSAT1, ADPRM, IL7R, MEIS2, ZBTB10, ATP6V1G2, ZNF267, CLEC2B, SAA4, CEP97, GABRG2, CXADR, ERI3, PZP, KIR3DS1, TRAC,
PARG, OGFRL1, FGF6, ATP8B2, TMEM176A, PRG3, MICU2, FOXC1, KIAA0509, RHBDF2, KIR2DS1, SPAG4, IGFALS, DAGLA, CAV3, CCDC71, GLMN, MMP3, ECE2, CYP2J2, PCDHA5, KCNC1, KIFAP3, CTSC, CDK5RAP2,
LSM1, LY6G6D, SNORA21, TESMIN, ZBTB44, PRRG2, BCO1, GUCA2A, PODNL1, TSPAN7, ACSL5, WNT2, CYSLTR2, JMJD1C, GSDME, SERPINB10, GMPPB, DNAJC24, BTF3P12, GDF2, DBR1, DNASE1L2, VCPIP1, TANC2, KBTBD4,
RDH8, ETS1, TMSB4Y, KLRK1, GRHL2, MFGE8, GJB1, TUBGCP5, NDN, ACBD4, SPP1, LHX6, SLC8B1, RBM41, CETN1, DCP1A, HERC3, FIP1L1, MIR600HG, CLDN14, RDH5, MTERF4, RAB33B
